HD-specific Set Of Genes (Cluster 14) PMID28499347
Mus musculus, Enrichr library HDSigDB Mouse 2021

Study: PMID:28499347
Set type: gene signatures collected for Huntington's disease research
Resource: https://www.hdinhd.org/

Genes (17):
Ano9, Fancb, Lcmt1, Ppip5k2, Prodh, Bcap29, Col5a1, Baiap2l2, Cirbp, Rad51ap1, Cln6, Fgl2, Idh3g, Dna2, Hadhb, Plcxd3, Fam24b
